Gene set: LJP005 HT29 24H-PD-184352-0.12
Species: Homo sapiens
Database: Enrichr library LINCS L1000 Chem Pert
Set type: genes differentially expressed after treatment with a drug or compound
Resource: https://clue.io/

Up-regulated or higher (74):
KMO FGF13 PECR PHYH SLC34A2 IFI27 PRSS23 CTSH ABHD6 SYBU DECR1 MT1F PIK3C2B MAF FOLR1 IFI44L TOX SEL1L3 FRZB BNIP3L CD24 ISG15 SCN3A ID4 SLC67A1
SLPI SLC2A10 OAS1 VWA5A GSDMB KRT7 RPS4Y1 IFI6 ADGRG2 DDX60 HERC5 GRAMD2B NEBL ANK3 AXIN1 LXN TOX3 COBL ASAH1 SELENBP1 SULT1A1 PNMA2 MAP3K8 SOX4 CAT
CHRDL1 TSPAN3 MATN2 GPM6B PIK3R1 PPIC RETREG1 DNAJB2 RAP1GAP TMC5 FCGBP CRYAB HERC6 TSPAN13 TRIM2 SLC26A2 GSTA4 PDZK1IP1 NREP RARRES1 SESN1 QPRT HPGD OBSL1

Down-regulated or lower (28):
- AREG (amphiregulin)
- CDC25A (cell division cycle 25A)
- CTNNAL1 (catenin alpha like 1)
- CXCR4 (C-X-C motif chemokine receptor 4)
- DPYD (dihydropyrimidine dehydrogenase)
- DUSP6 (dual specificity phosphatase 6)
- ELOVL5 (ELOVL fatty acid elongase 5)
- FN1 (fibronectin 1)
- FOSL1 (FOS like 1, AP-1 transcription factor subunit)
- GJA1 (gap junction protein alpha 1)
- GLUL (glutamate-ammonia ligase)
- GPRC5A (G protein-coupled receptor class C group 5 member A)
- GSTO1 (glutathione S-transferase omega 1)
- IER3 (immediate early response 3)
- IGFBP5 (insulin like growth factor binding protein 5)
- LDLR (low density lipoprotein receptor)
- MRPS2 (mitochondrial ribosomal protein S2)
- NME1 (NME/NM23 nucleoside diphosphate kinase 1)
- NPTX2 (neuronal pentraxin 2)
- PNP (purine nucleoside phosphorylase)
- POLR1D (RNA polymerase I and III subunit D)
- PTGS2 (prostaglandin-endoperoxide synthase 2)
- RAD23B (RAD23 nucleotide excision repair protein B)
- RGCC (regulator of cell cycle)
- S100A12 (S100 calcium binding protein A12)
- SERPINI1 (serpin family I member 1)
- SLC20A1 (solute carrier family 20 member 1)
- SRM (spermidine synthase)
